Organism: Homo sapiens
Source: Harmonizome dataset CM4AI KOLF21J CRISPRi Gene Perturbation Atlas
Set type: gene perturbation
Association: gene-gene perturbation associations by differential expression of gene A following perturbation of gene B
Measurement: gene expression by RNA-seq

Increased expression (201):
ZNF431, PLIN1, CABP4, TNFRSF6B, CD160, PDIA2, ELMO3, PSD3, AZGP1, OR10A2, APLN, SPAM1, SLC46A3, RXFP3, NKX3-1, RRP36, P2RY2, PHRF1, GJA5, ENPP6, CD99, FAM167B, TNRC6C, ZNF492, WT1,
UCP1, GUCY2F, GUCY2D, FAM120AOS, UBA7, TTLL8, OCSTAMP, DLX4, CX3CR1, ZNF343, TMEM121, ABCG5, ADAMTSL2, CYP4F12, KCNJ8, KCNJ9, SLC22A13, SLC15A4, KCNMB1, GPR21, GIMAP4, VAMP4, HCRTR2, THRSP, MMP28,
OR56B2, GNGT2, CES4A, YIPF7, CLDN16, GPR33, VN1R1, ZG16, RHCG, GOT2, FMO1, SPART, H3-5, PMIS2, CIMIP4, AGA-DT, C20orf204, TEX13D, MEIOSIN, ITPRID1, FLACC1, JAML, DELE1, GPRASP3, SLC2A7,
TREX2, MSX2, CD79A, FCGR2A, FYN, OR8D4, BBS5, NXPE1, MAGEB1, DMP1, PCDHA8, IL4, ZNF777, TBX3, TTR, DOK2, LY6K, FAM228A, ARL14EPL, GPHN, CNTN6, HNF1A, LTF, OPN5, FEZ1,
FAM216B, TIGIT, HHATL, CRYBB2, DCLK2, KLF5, EMX2, SERINC4, SPATA6, APOC2, SNX31, C2CD4D, RETNLB, RSPH10B2, SYNE3, PCDHGB1, LRRC4C, CCL27, ARHGAP23, OR56A3, GABRB1, LCNL1, CERKL, SIT1, HCRT,
TCP10L, VWA3A, CHIC2, DCN, CLEC1A, LAMB4, OPALIN, BHLHA15, VMO1, GOLGA8O, TDG, MZB1, PGR, FANCA, B4GALNT1, THNSL2, SORCS2, CYP26B1, IGF2, SVOP, SAMD7, UTS2B, LRP4, YWHAE, DMRT2,
CFB, BHMT2, CD22, TSSK1B, CSTB, AFP, NRGN, NLRP6, IL17B, NKPD1, PPP1R3G, BPIFC, ZNF485, PPP4R1, ABRACL, CYP26A1, HLA-DPA1, OVCH1, HMX2, PHOSPHO2-KLHL23, FAM181B, ITIH6, TENM2, NWD2, SGCG,
IFNK, CCNO, FAM25A, SUN3, STMND1, MAPK11, PDGFRB, ZMYND10, GPR50, KCNC2, KRT15, GBA3, POU3F3, FAM53B, PAGE2B, SZT2, TRAM1L1, DUOXA1, ZBED5, NAT10, TMEM86A, NHS, RAD1, PATE1, ACTR3C,
MCIDAS

Decreased expression (59):
- SLC49A3 (solute carrier family 49 member 3)
- IL4I1 (interleukin 4 induced 1)
- SLCO3A1 (solute carrier organic anion transporter family member 3A1)
- NECAB1 (N-terminal EF-hand calcium binding protein 1)
- ADCK5 (aarF domain containing kinase 5)
- CELF1 (CUGBP Elav-like family member 1)
- LYPD6B (LY6/PLAUR domain containing 6B)
- MRPL50 (mitochondrial ribosomal protein L50)
- LMO3 (LIM domain only 3)
- SNX4 (sorting nexin 4)
- C11orf86 (chromosome 11 open reading frame 86)
- HDIP1 (HDAC and MIER1 interacting protein 1)
- ASCC2 (activating signal cointegrator 1 complex subunit 2)
- ZDHHC14 (zDHHC palmitoyltransferase 14)
- HDX (highly divergent homeobox)
- IL1RAPL1 (interleukin 1 receptor accessory protein like 1)
- SKIC2 (SKI2 subunit of superkiller complex)
- CCDC32 (coiled-coil domain containing 32)
- ACP3 (acid phosphatase 3)
- IQUB (IQ motif and ubiquitin domain containing)
- ATG7 (autophagy related 7)
- ZSCAN31 (zinc finger and SCAN domain containing 31)
- CDKL2 (cyclin dependent kinase like 2)
- RPF2 (ribosome production factor 2 homolog)
- HIVEP1 (HIVEP zinc finger 1)
- TCF24 (transcription factor 24)
- PLEKHD1 (pleckstrin homology and coiled-coil domain containing D1)
- IRF4 (interferon regulatory factor 4)
- ZNF610 (zinc finger protein 610)
- RAB2B (RAB2B, member RAS oncogene family)
- MMP21 (matrix metallopeptidase 21)
- BAG5 (BAG cochaperone 5)
- PLSCR2 (phospholipid scramblase 2)
- STK10 (serine/threonine kinase 10)
- SPOP (speckle type BTB/POZ protein)
- PAWR (pro-apoptotic WT1 regulator)
- MAGOH (mago homolog, exon junction complex subunit)
- MROH7 (maestro heat like repeat family member 7)
- MARS2 (methionyl-tRNA synthetase 2, mitochondrial)
- TRAIP (TRAF interacting protein)
- DPH1 (diphthamide biosynthesis 1)
- PCSK9 (proprotein convertase subtilisin/kexin type 9)
- CNR1 (cannabinoid receptor 1)
- MST1 (macrophage stimulating 1)
- DDX10 (DEAD-box helicase 10)
- MAPK8IP2 (mitogen-activated protein kinase 8 interacting protein 2)
- PMVK (phosphomevalonate kinase)
- TMC4 (transmembrane channel like 4)
- BRPF3 (bromodomain and PHD finger containing 3)
- FLOT1 (flotillin 1)
- STK32B (serine/threonine kinase 32B)
- BRAP (BRCA1 associated protein)
- CACNG6 (calcium voltage-gated channel auxiliary subunit gamma 6)
- ZNF397 (zinc finger protein 397)
- PYGM (glycogen phosphorylase, muscle associated)
- NOL12 (nucleolar protein 12)
- ACAN (aggrecan)
- C10orf88 (chromosome 10 open reading frame 88)
- TMEM158 (transmembrane protein 158)

Gene list: HFE
hemochromatosis. The protein encoded by this gene is a membrane protein that is similar to MHC class I-type proteins and associates with beta2-microglobulin (beta2M). It is thought that this protein functions to regulate iron absorption by regulating the interaction of the transferrin receptor with transferrin. The iron storage disorder, hereditary haemochromatosis, is a recessive genetic disorder that results from defects in this gene. At least nine alternatively spliced variants have been described for this gene. Additional variants have been found but their full-length nature has not been determined. [provided by RefSeq, Jul 2008] (NCBI Entrez Gene Database, 3077)
